Organism: Homo sapiens
Source: Enrichr library RNAseq Automatic GEO Signatures Human
Set type: genes differentially expressed between conditions of a GEO RNA-seq study

Up-regulated or higher (250):
HOXB7 NKIRAS2 FOXC2 HOXB8 PCYOX1L NOMO1 LOXL4 PHLDA2 LACTB CABLES1 ATP6V1D HOXA2 OR2A20P ADGRG6 MSRB3 CCL11 MLLT11 CUX1 TPST1 TFAP2A SHC3 FGF11 RND3 TOM1L1 ITGBL1
RHBDF2 PFKFB3 TNFAIP3 CXCL1 DAW1 CPXM2 DAG1 HOXD8 PVR RDH10 OSTM1 VCAN MEGF6 MYOCD CHST11 IL6 STK32A SIM2 TRAF4 PGM1 JUP ATP2C1 UBASH3B SCG2 CHPF
NFKBIZ TBX5 RP11-235E17.2 MICU3 NAB1 IQCJ-SCHIP1 VEPH1 ZBED11 NPY4R2 CDKN2B CDKN1A RP11-1012A1.4 CLDN14 RASSF7 VEGFC SERPINB6 HYI CCND1 SGK1 SLC12A8 MFSD12 HOXA4 POU2F2 SEL1L3 EML2
POMGNT1 IER3 INPP5F NFKBIA PISD EPHA2 HOXA3 SEZ6L2 KIRREL3 AK4P1 STC2 DOCK5 NEGR1 SNX25 GATA6 GP1BB ITGA2 ENO2 SCRG1 BHLHE41 ACO1 WSB2 DNAJC6 LMBRD2 COLGALT1
IKBKGP1 SMN2 GOPC TTLL7 FAM167A KCNK6 TFPI2 CAVIN2 SLC7A5 CLN8 HEG1 LRIG1 ISLR2 CPA4 LRRN3 PAX3 GADD45A HOXA7 PLA2G5 CTD-2021K4.1 CEMIP SH3RF1 TMEM237 DNASE1L1 TNIK
SPP1 RBM18 CYCS SLC8A1 FAM107B PCDHB3 CLDN11 NTF3 PID1 LTBP3 EPGN FZD8 SMIM3 LOXL2 MANF AFP MGAT5 APBB2 CLEC14A DKK1 SLC1A1 TCAF1 EDIL3 CCL2 COL4A1
SP6 TMEM171 CARD11 TAF13 NF2 TUBB2A TALDO1 WWC3 UCHL1 NME5 ANGPT1 VEGFA C5orf63 HOXD9 SLC4A2 LACC1 TNFSF4 PXDN RBM24 HOXB9 WNT2 RRAS ZNF175 HPS5 DHRS3
MT-ND1 MYLK SERPINE2 XG CNTN1 PLXNB3 SPARC ARSB UGCG DAAM1 HBEGF ANKRD37 BAMBI DDA1 GLRX FLT1 TRIM16 PANX1 MFGE8 QSOX2 PTGS1 TNFRSF10D ATP13A3 LIF PAWR
STX1A NHERF2 PEDS1-UBE2V1 IGFBP7 COL15A1 RELB PEDS1 AL133244.1 DUSP3 MAFK NOMO2 MYL9 SLC39A14 SKAP2 P4HA1 NPAS2 SRGN HOXA6 MAP3K7CL COQ10B FHL2 HOXA9 FSTL3 HOXA5 RGS2
MYPN MEST COX7A1 DDX47 FRMD4A PFKP CSRP1 PHLDA1 AKAP19 GULP1 PDGFA P2RX1 GAB2 PLOD1 CHIC2 ICAM1 SMIM13 AFAP1 CXCL8 GALNT6 SELENOT PTX3 SULF1 TGM2 DYNLT3

Down-regulated or lower (250):
ABCC9 AC009060.2 AC009133.23 AC016549.1 ADCY3 ADD2 ADM AK5 AKAP6 ALK ANGPTL2 ANKRD28 ANKRD35 ANKRD65 APOL4 ARHGAP24 ARSI ASAP3 ASPN ATOH8 ATP8A1 ATP8B3 ATP9A AUH BCL6B
BMF BMPR1B BNC2 BRINP1 C18orf54 C1RL C4A CALCOCO1 CAMK2N1 CARHSP1 CD109 CDC14B CDC50B CDHR3 CDKN1C CDKN2C CDON CDRT4 CHDH CHRD CILP CIT CLEC2B CMYA5 COL14A1
COL24A1 COL6A3 COL8A2 COMP CPXM1 CRIP1 CRISPLD2 CTNNA2 CTSK DAB1 DBP DTX3L EEPD1 ELF2 EMX2 EPB41L4A EPS8 EPSTI1 ETNK2 FAM131B FBLN1 FHDC1 FLT3LG FZD1 GALNT15
GALNT8 GAS1 GAS7 GBP2 GGT5 GREM2 GRIN2A GSDMD GSTM5 H1-4 H2AC18 H2BC3 HCLS1 HDAC5 HECA HMCN1 HMGB2 HNRNPA1L3 HOXC10 HOXC11 HOXC13 HSPA12B HTRA1 HTRA3 ID1
IFFO1 IFI16 IFI35 IFITM1 IFT80 IL1R1 IL1RAPL1 KCNIP3 KCNJ5 KCTD3 KITLG KLF3 KLF9 KMT2A LMO3 LRIG3 LRP3 LRRC2 LRRK1 LRRK2 LRRTM1 LRRTM2 LSAMP MAD2L2 MAFB
MAN1C1 MAP2K6 MASP1 MED13L MMP9 MSX1 MXRA5 MYBPH MYLIP NCALD NFIL3 NHSL1 NID1 NLGN1 NOS1 NPAS3 NR1D2 NUMBL OLFM2 OLFML2B OSBPL1A OXCT2P1 PARP9 PCDH18 PCDHGA10
PCLAF PCNT PDGFD PELI2 PHYHD1 PITX1 PKDCC PKIG PLPP3 PLPPR4 PLXNA4 POLA1 POLR2J2 POU2F1 PPP2R5A PRDM5 PRKDC PRR19 PRTFDC1 PTGER3 PTGR3 PTPRU RASA4 REPS2 REV3L
RGMA RIPOR2 RNF125 RP11-1023L17.2 RP11-231C14.4 RP11-432B6.3 RP11-77K12.1 RP5-1021I20.4 RPL24P2 RPS3AP6 RPUSD4 RUMY4 RUNX1T1 RXRA S100A4 S1PR1 SBF2 SCD5 SDHAP2 SEPTIN1 SETBP1 SFRP2 SHISA9 SHOX SHOX2
SIM1 SIN3A SIX1 SLC35F2 SLC35F4 SLC37A3 SLC40A1 SLC7A14 SLC9A9 SLFN12L SMG1P1 SMPDL3A SNCG SNX29 SNX9 SOCS2 SPON1 SRRM3 SSBP2 STARD9 STING1 STMN3 SYNE2 SYPL2 SYS1-DBNDD2
TBX15 TCF7 TFDP2 THRB TMOD2 TNRC6B TPPP3 TRAF3IP2 TSHZ2 TSPAN11 TSPAN2 TTC39C VEGFD VSTM4 WARS2 WWC1 ZBTB20 ZBTB44 ZFP36 ZFP36L1 ZIC1 ZIC4 ZNF436 ZNF445 ZNF521

Gene set: Open Depot-Specific Subcutaneous Preadipocytes GSE118497 1
Study: GSE118497
